Set: HI-TOPK-032_SNU-423
Species: Homo sapiens
Database: Harmonizome dataset Tahoe Therapeutics Tahoe 100M Perturbation Atlas
Description: HI-TOPK-032 perturbation in SNU-423 cell line (Tahoe Therapeutics)
Set type: drug perturbation
Association: gene-drug perturbation associations by differential expression of gene following drug perturbation
Measurement: gene expression by RNA-seq

Increased expression (100):
DCBLD2, SERPINE1, CD44, ITGA2, COL6A3, AKAP12, SPARC, EEF2, VEGFA, HMGA2, IGFBP3, VCAN, GLIS3, MT2A, HIVEP2, ASPH, HSP90AA1, ADM, NDRG1, RPS6, NAV2, MSN, IGFN1, MKI67, RPS12,
PPFIBP1, HSP90AB1, ZBTB38, SYNJ2, MAGI2, SRRM2, RPLP2, HDAC9, DUSP10, FMNL2, BASP1, CDCP1, MACF1, MYH9, SVIL, VMP1, RPS4X, ENO1, CTNNB1, FLNA, EEF1A1, CALM2, EIF5, CALR, CD59,
EIF2AK2, PLOD2, SOX9, KYNU, NT5E, STC1, HLA-B, IFIT3, ITGA5, ICAM1, NR3C1, WEE1, TOP2A, STC2, HUWE1, NPM1, IL1RAPL1, MT1X, ANGPTL4, PHLDA1, GAPDH, ZNF292, NRP1, SFTPA2, RPL3,
FLNB, ANKRD11, MYO10, COL1A2, BICC1, MCL1, IQCJ-SCHIP1, TPM3, CENPF, RPL32, RPL21, LAMB1, TGFBI, RPL5, TMSB4X, PRRC2C, EZR, MAP4K4, UBC, GFPT2, CTSB, ARRDC3, RICTOR, TGM2, IFIT1

Decreased expression (100):
- SOD2 (superoxide dismutase 2)
- HSPA5 (heat shock protein family A (Hsp70) member 5)
- SCD (stearoyl-CoA desaturase)
- FRMD4A (FERM domain containing 4A)
- CADM1 (cell adhesion molecule 1)
- NAMPT (nicotinamide phosphoribosyltransferase)
- P4HA2 (prolyl 4-hydroxylase subunit alpha 2)
- VCL (vinculin)
- PGK1 (phosphoglycerate kinase 1)
- KCNMA1 (potassium calcium-activated channel subfamily M alpha 1)
- ZMYND8 (zinc finger MYND-type containing 8)
- FNDC3B (fibronectin type III domain containing 3B)
- VIM (vimentin)
- FRMPD4 (FERM and PDZ domain containing 4)
- HSP90B1 (heat shock protein 90 beta family member 1)
- PAPPA (pappalysin 1)
- PDE10A (phosphodiesterase 10A)
- FTL (ferritin light chain)
- RBMS3 (RNA binding motif single stranded interacting protein 3)
- SDK1 (sidekick cell adhesion molecule 1)
- DIAPH2 (diaphanous related formin 2)
- MARCKS (myristoylated alanine rich protein kinase C substrate)
- ERO1A (endoplasmic reticulum oxidoreductase 1 alpha)
- OGA (O-GlcNAcase)
- PNRC1 (proline rich nuclear receptor coactivator 1)
- DST (dystonin)
- GBE1 (1,4-alpha-glucan branching enzyme 1)
- P4HB (prolyl 4-hydroxylase subunit beta)
- CLIC4 (CLIC family member 4)
- INSIG1 (insulin induced gene 1)
- KDM3A (lysine demethylase 3A)
- RAI14 (retinoic acid induced 14)
- RPL35A (ribosomal protein L35a)
- COPB1 (coat protein complex I subunit beta 1)
- MAP4 (microtubule associated protein 4)
- CANX (calnexin)
- ARFGAP3 (ARF GTPase activating protein 3)
- FOXO3 (forkhead box O3)
- ACTG1 (actin gamma 1)
- PPFIA1 (PPFI scaffold protein A1)
- MYOF (myoferlin)
- AFF3 (ALF transcription elongation factor 3)
- TANC2 (tetratricopeptide repeat, ankyrin repeat and coiled-coil containing 2)
- CDH13 (cadherin 13)
- ELL2 (elongation factor for RNA polymerase II 2)
- AFF4 (ALF transcription elongation factor 4)
- NT5C2 (5'-nucleotidase, cytosolic II)
- ZCCHC7 (zinc finger CCHC-type containing 7)
- GRIN2A (glutamate ionotropic receptor NMDA type subunit 2A)
- CCBE1 (collagen and calcium binding EGF domains 1)
- EXT1 (exostosin glycosyltransferase 1)
- ZFAND3 (zinc finger AN1-type containing 3)
- TTC3 (tetratricopeptide repeat domain 3)
- FAM20C (FAM20C golgi associated secretory pathway kinase)
- RPS6KA2 (ribosomal protein S6 kinase A2)
- RTN4 (reticulon 4)
- KDM5B (lysine demethylase 5B)
- PHF3 (PHD finger protein 3)
- AHNAK (AHNAK nucleoprotein)
- TMEM263 (transmembrane protein 263)
- TKT (transketolase)
- PTMA (prothymosin alpha)
- ABI3BP (ABI family member 3 binding protein)
- RAB1A (RAB1A, member RAS oncogene family)
- CASK (calcium/calmodulin dependent serine protein kinase)
- HERC4 (HECT and RLD domain containing E3 ubiquitin protein ligase 4)
- PIK3C2A (phosphatidylinositol-4-phosphate 3-kinase catalytic subunit type 2 alpha)
- GNAS (GNAS complex locus)
- RPS24 (ribosomal protein S24)
- WDR45B (WD repeat domain 45B)
- TPM4 (tropomyosin 4)
- ACSL4 (acyl-CoA synthetase long chain family member 4)
- ZSWIM6 (zinc finger SWIM-type containing 6)
- LRRFIP1 (LRR binding FLII interacting protein 1)
- PCBP3 (poly(rC) binding protein 3)
- GNB1 (G protein subunit beta 1)
- TENM2 (teneurin transmembrane protein 2)
- DLG1 (discs large MAGUK scaffold protein 1)
- LMAN1 (lectin, mannose binding 1)
- AKT3 (AKT serine/threonine kinase 3)
- PALLD (palladin, cytoskeletal associated protein)
- SEC63 (SEC63 protein translocation regulator)
- EGR1 (early growth response 1)
- SBF2 (SET binding factor 2)
- IER3 (immediate early response 3)
- WTAP (WT1 associated protein)
- NR6A1 (nuclear receptor subfamily 6 group A member 1)
- RBM39 (RNA binding motif protein 39)
- KAZN (kazrin, periplakin interacting protein)
- COL8A1 (collagen type VIII alpha 1 chain)
- TRPC4AP (transient receptor potential cation channel subfamily C member 4 associated protein)
- DNAJC3 (DnaJ heat shock protein family (Hsp40) member C3)
- RTN3 (reticulon 3)
- LDHA (lactate dehydrogenase A)
- ARFGEF2 (ARF guanine nucleotide exchange factor 2)
- ANKIB1 (ankyrin repeat and IBR domain containing 1)
- AGAP1 (ArfGAP with GTPase domain, ankyrin repeat and PH domain 1)
- NABP1 (nucleic acid binding protein 1)
- SEC24A (SEC24 homolog A, COPII component)
- PLIN2 (perilipin 2)
